Gene list: Genes Up-Regulated In HD Markers In Differentiated Human GABAergic Neurons GSE77558
Species: Mus musculus
Database: Enrichr library HDSigDB Mouse 2021
Study: GSE77558
Set type: gene signatures collected for Huntington's disease research
Resource: https://www.hdinhd.org/

Genes (261):
Arl14ep, Mgmt, Bsg, Asap1, Qpct, Atp6ap2, Radx, Thnsl2, Tanc1, Ephb1, Bst2, Plod3, Runx2, Fundc1, Klhdc8b, Pdlim5, Arhgap1, Srebf1, Cpq, Pde4d, Pdp1, Txnrd2, Gria3, Gprasp2, Bco1,
Myof, Runx3, Fam111a, Dip2b, Brms1l, Kcnip3, Med14, Bmp4, Accs, Slc9a6, S100a4, Sema5a, Frzb, Maged1, Srpx2, Mpped2, Igfbp3, Hdac4, Gse1, Ddx3x, Slco1c1, Mmgt1, Canx, Pdgfc, Fam24b,
Tle5, Slc2a12, Il13ra1, Palld, Tspyl2, Tsku, Macf1, Tm2d2, Cept1, Abat, Me1, Gca, Prdm16, Irf2bp2, Mx2, Usf1, Tceal3, Ikbip, Lipg, Fam120a, Ptar1, Coro2b, Marveld3, Srxn1, Tgfb1i1,
Galnt4, Tap1, Sh3bgrl, Kdm6a, Tceal5, Usp9x, Dhrs4, Adamtsl2, Ak2, Ano1, Osbpl10, Necab1, Nfe2l2, Hsd17b10, Gad1, Itgb1bp1, Nkx2-1, Cacnb2, Lypd1, Xiap, Usp9y, Spsb2, Tspan9, Cadm1, Zbtb42,
Chml, Htatip2, S100a6, Cmpk1, Emp1, Psmb8, Wdr1, Pld5, Mapk8ip1, Lmo1, Tnfrsf1b, Zxdb, Fzd4, Pex11g, Rtl8a, Iqgap1, Ets1, Cpne3, Kat2b, Arl4c, Naaa, Myo16, Foxg1, Tm9sf3, Mthfs,
Nfia, Stag2, Mettl21a, Chm, Pofut1, Sod2, Gabrg3, Lefty2, Abca13, Phf19, Rgl1, Elk1, Piezo1, Fgfrl1, Dnajc15, Hsd17b12, Tmem123, Olfml2a, Fzd8, Itpripl2, Oca2, Igsf1, Farp1, Mamdc2, Lefty1,
Ticam1, Gstt1, Tle2, Map3k20, Anxa7, Rab11fip1, Sgpp2, Zbtb20, Ubqln2, Rtl5, Eif2ak1, Itprip, Azin1, B3galnt1, Bloc1s1, Rgs2, Rps26, Nedd4, Plau, Mid1ip1, Qsox1, Zc3hav1, Col8a1, Pip5k1b, Pin4,
Ext2, Ass1, Ctsz, Echdc2, Elovl2, Ddit4l, Lpp, Grik2, Stox1, Abcb9, Moxd1, Ociad2, Nhs, App, Klhl13, Npnt, Creg1, Mkx, Lamc1, Cat, Lgals8, Uty, Tle6, Tmsb4x, Sparcl1,
Mfap5, L3hypdh, Actn4, Pip5k1c, Sp110, Triobp, Col4a1, Slc2a10, Arhgap22, Tspyl5, Wdr44, Axl, Tmem43, Cdh6, Actn1, Rnls, Fndc3b, Rhoj, Naprt, Chst10, Ddx3y, Ctdsp1, Ifih1, Mbip, Itgb1,
Prok2, Ifi27l2b, Comt, Fzd5, Hdac8, Vamp5, Ocrl, Lgals9, Armcx3, Pcbp3, Lima1, Zfp36l2, Foxo1, Cald1, Fhl2, N4bp2, Iqgap2, Cd247, Gng11, Slitrk2, Lrrc1, Chodl, Glmp, Larp6, Serpinh1,
Gsdmd, Sox8, Ermap, Fbxo4, Parp10, Acox2, Rab38, Galnt10, Serpinf1, Myh9, Ecrg4
